Gene list: CPC009 A375 6H-BRD-K55722623-10.0
Species: Homo sapiens
Database: Enrichr library LINCS L1000 Chem Pert
Set type: genes differentially expressed after treatment with a drug or compound
Resource: https://clue.io/

Up-regulated or higher (58):
ABCA1, AKAP8L, ANKRD12, AOX1, APOE, ARMH3, BSPRY, CBLL1, CCND1, CD81, CETN1, CLN3, CYP1A2, DCUN1D4, DICER1, EDA, EP300, ERG, FN1, FOXC2, GBE1, GRN, GTF2H2B, HMGA2, HNF4G,
HOMER2, HSP90B1, HSPH1, HUS1, IFI44L, IFT81, IGHM, IL22RA1, ITGB4, KDM4A, LAP3, LLPH, MAP3K7CL, NPHS1, NPM1, NR0B1, NR0B2, NREP, NRG1, PHGDH, PKP3, PPCDC, PRPSAP2, PSMB5, PTK2B,
PXMP2, SYNGR3, TLCD3A, TMEM258, UBE2C, UBQLN2, XK, ZNF586

Down-regulated or lower (32):
ZSCAN12, GOLPH3L, ABHD4, LINC01565, HLA-DMA, POP4, TSPAN6, ATP6V0E1, ASCC3, ARHGAP25, HDAC6, ENPP1, DAXX, CCL5, ALDH9A1, ALDOA, ACSBG1, EGFR, NALF2, ZYX, JADE2, ATP2B1, DNAJC9, CA4, STAT5B,
CAPN10, RALGDS, ZSCAN16, NMT1, IDH2, DIAPH1, LPGAT1
